# WASHC2A

Organism: Homo sapiens
Source: CM4AI KOLF21J CRISPRi Gene Perturbation Atlas, Harmonizome

Up-regulated genes (205):
LRRC74A NXPE4 PSORS1C1 LRRC10B GCNT3 CD34 EPB42 ZBED6 SPOCD1 DTX1 SACK1A METTL27 OAS1 SSUH2 NCBP2AS2 ABCA9 PTP4A1 CD8A MS4A6E TATDN2 GDAP2 SPAG16 BATF2 FAIM2 PDCD5
HBA1 CCDC102B CIDEC OR52P1 LCN9 SLC7A4 AP1G1 TLX2 ACKR3 KRT222 FOXC2 TOP3B BNC1 CENPP PCMTD1 ST8SIA4 HS3ST6 LIX1 GOLGA8M MRLN R3HDML TMEM244 PNMA5 CHRNB2 KMT2C
MYMX FAM78A DHRS9 SPATA31F3 CDSN CFAP92 APOL1 H2BC13 TBC1D28 UQCR10 TNR PCDHAC2 HRG SELE RHOXF2 PRG3 GFI1 LHFPL4 CLXN OTP C3orf80 TGFBR3L GSC2 GPD1 DACH1
LRRC38 CST1 TTC16 LRRC25 SPMIP10 HOXD3 KLK2 IZUMO3 ADAMDEC1 EPSTI1 PIP4K2B LVRN ATM C2orf66 OR56A1 OR9A4 NSG2 SLCO2B1 SMYD1 MCAT RHBDD2 TRIM50 CHFR TM4SF5 PRELID3A
PTK6 NOTCH2NLB RXRG NKX6-2 PRSS37 GATA6 SLC28A1 HRH1 PRR23C PLPP4 TMEM271 TFF2 C13orf46 NEUROD1 ANKS4B TMEM205 EFCAB3 USH1G IL40 TRIM77 CARNS1 BDH1 CDKL2 FAM167A KLHL3
ASCL2 TBX22 HYOU1 CAT SLITRK1 CD160 GIMAP5 USP17L7 ERICH3 OR52N4 BANF2 DEFB134 LRRD1 TPH1 SPDEF GP1BB OOSP1 ADGRG1 HS2ST1 ERMN PKDREJ HR KIAA1614 ERAP2 C1QTNF9
TIGIT EXOC3L1 LATS2 NLGN2 C10orf90 NTN5 CIMIP4 RAB1B APP NTRK1 ESAM PSG9 GMNC SIM1 CLIC6 CD8B2 OR7A17 HTR3E TGM3 HHATL BHLHA15 DRC5 C5AR2 PLAAT2 MST1
ADAT3 RHCE PCDHGA1 HGD PTGFR ACSS2 APOBEC1 ZMYND10 IL2RA MMP20 GJD2 MAB21L2 IFNE NUTM2A OPCML CDKN2B GLRA2 MTNR1B MYL3 PCDHB12 NT5E ENTPD8 POMGNT1 NDUFB1 NIPAL4
CXCR6 TMEM215 C20orf144 ADAMTSL4 ZACN
